# HNF4A MUT MOUSE GSE3116 CREEDSID GENE 850

Organism: Mus musculus
Source: Enrichr library TF Perturbations Followed by Expression
Set type: genes differentially expressed after knockdown, knockout, mutation or overexpression of the named gene
Resource: http://www.ncbi.nlm.nih.gov/geo/

Up-regulated or higher (229):
Hsp90ab1, Myl6, Atoh8, Col9a2, Agrn, Carns1, Rpl37a, Rpl26, Fdps, Ptprf, Col4a1, Morf4l2, Rpl36, Morf4l1, Rpl11, Tkt, Rnf186, Anapc13, Bnip3, Cdr2l, Ssrp1, Hmga2, Macroh2a2, Rpl41, Igfbp2,
Krtap5-1, Rab25, Septin3, Rpl8, Rpl36al, Rpl36a, Zdhhc8, Mal2, Pdia6, Serpinh1, Gsdmc, Rps7, Fads1, Prom1, Eef2, Uba1, Mif, Nupr1, Nckap1, Capzb, Arpc1b, Hmgcs1, Ddx17, Pomp, Ttc36, Srsf5,
Fbn2, Exd2, Cacna1b, Rpl35, Cct7, H19, Eif3d, Ercc2, Ero1a, Sdsl, Rpl19, Lgals1, S100a14, Rps23, Krt7, Eef1g, Dstn, Tuba1c, Rps9, Rasal1, Nt5dc3, Rplp1, Clic1, Ly6d, Ppp1ca,
Hsp90b1, Actg2, Kif3c, Pcna, Rpl10, Gdf1, Ifitm3, Cdk1, Ppp2r1a, Actc1, Hspd1, Mtm1, Anxa2, Col1a1, Mylk, Pfkl, Tet1, Myl9, Nop10, Rpl3, Rassf7, Naca, S100a16, Fcgbp, Selenow,
Anxa13, Sqle, Hgfac, Pigq, Rpl7, Acat2, Zc3h3, Gne, Dnajc8, Tcp1, Snrpd2, Cnn2, H1f0, Rpl23a, Ubn1, Eef1a1, Psap, Nedd4, Fgf16, Pkmyt1, Neat1, Dennd1b, Dync1h1, Psme1, Ndufa13,
Csde1, Hspa5, Uroc1, Aldoa, Ube2n, Eif4a1, Rpl28, Rps24, Maged1, Kcnk13, Septin9, S100a11, Mcam, Ifitm2, Snrpb, Actn4, Cltc, Hmgb1, Csrp1, Oc90, Meg3, Tagln2, Ddb1, Cfl1, Mutyh,
Rps14, Rpl9, Cldn4, Stip1, Ccnd2, Kmt5c, Snrpg, Fau, Gapdh, Aldh1a2, Flna, Pcdhga10, Cnn1, Rps26, Rpl6, Ndrg2, Srebf2, Mki67, Rpsa, Rplp0, Anxa8, Ywhae, Smr3a, Arpc2, Rpl18,
H3f3b, Rpl34, Crisp2, Npm1, Spdef, Rps5, Rln1, Rpl23, Rpl31, Ppp2r5d, Ltbp4, Pgk1, Myadm, Vcp, Psmd2, Ckb, Phpt1, Pkm, Mcrip1, Myh9, Krt19, Elf3, Rps25, Lsp1, Rps15,
Rack1, Rps12, Itln1, Tmsb10, Dlk1, Fam98c, Ndrg1, Chst12, Tpm1, Rpl21, Ptbp1, Kxd1, Tpi1, Bex3, Rps3, Polr2k, Rps15a, Tmem14c, Cd9, Ybx1, Rpl5, Fasn, Rplp2, Ccn2, Krt18,
Myh11, Rpl4, Tagln

Down-regulated or lower (281):
Abca4, Aco2, Actb, Adamdec1, ADH1A, Agr2, Ahcy, Akr1a1, Aldh2, Aldob, Anxa4, Aoc1, Ap1ar, Ap3s1, Aqp8, Atp12a, Atp1b1, Atp5f1a, Atp5f1c, Atp5f1d, Atp5mc1, Atp5mc3, Atp5mf, Atp5pb, Atp5pd,
Atp5pf, Atp6ap2, Bcl9l, Best2, Bsg, Btg1, Calm1, Calml4, Ccni, Cdc50b, Cdh1, Cdh17, Cdhr5, Cdkn1c, Cdx1, Ceacam1, Cebpa, Chchd10, Chchd2, Chchd2l2, Chchd7, Cib1, Ckap5, CKMT1A, CLCA3P,
Clec4g, Cmpk1, Cmtm6, Cndp2, Col3a1, Comtd1, Cox5a, Cox5b, Cox6a1, Cox6b1, Cox6c, Cox7a2, Cox8a, Crip1, Cst3, Ctss, Cxcl11, Cyb5a, Cyc1, Cystm1, Dazap2, Degs2, Dmbt1, Dyrk3, Ebpl,
Ech1, Edar, Eif1, Eif3f, Emc2, Epcam, Eps8l3, Fam3d, Fbp2, Fdx1, Ffar2, Fgfr2, Fhl1, Fth1, Fut8, Gatm, Gde1, Ggh, Cycs, Gna11, Gng10, Golga7, Golm1, Gpa33, Gpha2,
Gpx1, Gpx3, Grtp1, Guca2a, Gucy2c, H1f2, H2az1, H2bc4, H3f3a, Hacd1, Hadh, Hadhb, Hao2, Hibadh, Higd2a, Hint1, Hnrnpab, Hnrnpl, Hoxb13, Hsd17b1, Hsd17b2, Ifi30, Ifngr1, Itm2b, Bri3,
Kcna7, Kdelr2, Klf4, Krt20, Krt8, Lamp1, Lgals4, Lrp10, Lypd8, Lypla1, Maoa, Map2k1, MARC2, Mdh2, Mgst2, Mgst3, Mien1, Mpc2, Mptx1, Mrpl20, Mrpl52, Muc13, Muc3a, Myl12b, Ndfip1,
Ndfip2, Ndufa1, Ndufa6, Ndufab1, Ndufb10, Ndufb2, Ndufb5, Ndufb6, Ndufb7, Ndufb9, Ndufc1, Ndufs6, Ndufv2, Ndufv3, Noc3l, Nptn, NR1I4, Nrep, Nudt16, Oat, Pabpc1, Pdcd5, Pdia3, Pfn1, Pgam1,
Ggt1, Phgr1, Pla2g10, Plac8, Plagl1, Plcb3, Pld3, Plgrkt, Pof1b, Postn, Ppa1, Ppif, Ppp1cc, Prdx1, Psmb4, Ptms, Ptp4a1, Pyy, Rab1a, Rac1, Rasgrf2, Rbm17, Reg4, Rep15, Retnlb,
Rfk, Rnase4, Rnf128, Rpl13, Rpl22l1, Rpl39, Rps2, Rps20, Rps27a, Rps27l, Rtn4r, S100a10, S100a6, S100g, Saa1, Saa2, Sar1b, Sds, Scand1, Scin, Scml4, Sdhb, Sec11c, Selenbp1, Selenop,
Sem1, Serp1, Sgca, Sgk1, Slc11a2, Slc15a1, Slc25a3, Slc26a2, Slc30a7, Slc35b2, Slc38a2, Slc39a4, Slc40a1, Slc44a4, Slc6a14, Slc7a9, Smpdl3a, Snx3, Spint1, Spint2, Sqor, Stard10, Steap4, Sult1b1, SULT1D1P,
Sycn, Tax1bp1, Tbca, Tcf7l2, Tff3, Tfg, Tgm3, Tma7, Tmbim6, Tmed2, Tmem45b, Tob1, Tomm20, Tsen34, Tspan1, Tspan3, Tst, Ttc23, Tuba1a, Txndc5, Ugdh, Ugp2, Uqcrb, Uqcrc2, Uqcrfs1,
Vapb, Vil1, Vps35, Ywhab, Zg16, Zmynd10

Study: GSE3116
